Perturbed factor: HINFP (DataSet_03_123)
Organism: Homo sapiens
Source: KnockTF
Method: differential expression after knockdown or knockout of a transcription factor or cofactor; direction is not given

Most changed genes, in the source's order (500):
CCR4 TCN2 C1S MC5R DENND3 PDK4 SERPINB2 CPA2 RPL3L DKK1 CGREF1 PARP16 MRGPRX4 MYCT1 DLL4 CRISPLD2 C1orf116 CD22 PRB1 KRT75 TGFA TMEM156 ANGPT2 CEACAM20 BDKRB1
SEMA3E RUNDC3A PGF SLCO2A1 H1-0 TSPAN7 CD96 HINFP DPY19L2P2 GBP2 CDH12 ZFP90 GNAQ ACSL5 H19 PCDHB8 DHRS2 H1-10 H2AC11 ACSBG1 INGX GSG1 CRABP2 NGFR SMOC1
LINGO2 EREG PRDM1 CYP4F2 H4C5 OR2J3 H2AC15 HSD17B7 ADM HCG4 GSTA4 FBXO32 CYB5A POTEKP PCDHB5 LY86-AS1 RRAD TP53BP1 ENAM TXNIP PLB1 LAMA5 TTPA SYNE1 TNNC1
EPHA4 PLA2G4A KLK6 TMEM37 IL6R UCA1 NR4A1 TBC1D8 MBOAT1 H4C2 EPCAM SH2D4B HCG27 TMTC3 DLL1 GDF15 OTOP2 HEY1 GCH1 DNAI1 SEMA6A FBP2 GPR45 PARD6B TMEM154
MGAM MANEA ISM1 ZFP82 H4C4 NAP1L3 ARC UNC13A DNAJC12 GSTM2 CA12 CDCP1 HAPLN1 SAMD9L H4C3 TMEM71 ALPP HCN1 ARV1 THSD1 MEGF10 VASN CXCL14 ANO2 ADH1C
ZNF138 MEP1A TMEM200B PPL ASB14 BMP6 CDO1 OR10G9 HOXA7 MYPN TBX10 B3GALT1 E2F5 PELI1 THRB LTBP3 ELOVL6 RNASE7 DNAH12 RNF39 AMIGO2 GBP1 DHRS4L2 ATP6V0D2 CCDC80
TLR3 ZNF260 CHST4 PSG9 CKB GADD45B LGR5 DSEL B3GNT3 PHF7 PRTG MGST1 FBXW10 KRTAP21-2 CYP4F11 ZNF280A ASAP2 CSF3 SLC27A2 ATP6V1G2 KISS1 TMEM14A KIAA0040 SDK2 GPX8
FUCA1 KIF20A PSG3 NSUN7 TECPR2 ALOX5 DCBLD1 OSGEPL1 WDR76 CCNA1 NUP210 GAS6 ILDR2 CRYZ MIRLET7A2 CNTF NFATC2 DCAKD RBM24 ATP1B2 DPP4 SV2A GJA1 SERINC2 SRR
NPC1 MUC15 CEBPA SLC1A3 PCDH18 UNC5A THAP3 ITGB8 NLRP10 TNFSF9 PRKD1 ADAMTS9 RHPN1 OSTM1 VGF TBL1X LMLN ATP6V1H NT5E HYLS1 OGFOD2 MLLT11 LYPD5 IL1A PDCD1LG2
DMBT1 GRB7 ZHX2 PIGB CC2D2A F11R CHRDL1 MEIS3 CHMP4C MARCO CES4A B4GALNT3 GABRG2 CDC42BPG NID1 CD46 PAIP2B IL11 BMAL1 PROKR2 ARHGAP26 TMEM209 EVI2B FBXO16 PRKCD
ZNF83 AQP3 OVOL2 HBEGF JAKMIP2 DTWD2 UCP2 MDGA1 EVI2A HCN2 BIRC3 ATL1 KCNC3 RHOJ GLT8D2 JUP RPL23AP7 SPA17 TTC13 ZNF91 FAM81A TMPRSS9 CALN1 TNFRSF9 LIN28A
MRPL42 RHOB LIPH TOM1L2 CORO1A NXPH2 TIMP2 SLC18A2 SVBP SAA1 TMSB15A PTPN22 UFSP2 GCAT SERTAD4 ZNF618 KCTD4 GABRA2 WNT7A KRTAP4-12 BCR CHRNA9 CDH18 RASSF2 NTRK1
PNPLA2 GJB3 HCN3 CHRM4 ZNF117 MIDN LRP5 NCAM2 TGM4 AKAP5 XIRP1 CLN5 TMEM144 SLC16A10 SPTLC3 FAM182A H2BC21 NLRP11 CBX7 SARS2 ZNF583 ADAMTSL1 GMFG TMEM62 SGK1
SLCO4C1 PROCR RELL2 ERCC6 SKA2 COMMD8 NEFL MTFP1 ADAMTS17 DUSP5 FRRS1 LDAF1 SNAI1 NRG3 KCNB1 H2AC8 PALS1 LYST BMP5 IDH1 POLE2 SH3TC2 NDRG3 CUBN CLDN4
GAST EEF1A2 TNS3 SYP PIGF CNTFR CES1 LYRM1 BAMBI MTUS1 FAM43A DGKH C1QTNF2 CCDC43 DDR2 SYNJ1 NLGN1 METTL2B XIRP2 PRRX1 GOLPH3L CDCA7 ASB5 TRIM62 CBX4
SLC12A7 KRT8 BACE1 CDK5 CSTA NAV1 WNT5A TKTL1 COQ3 PPIC NTN4 HIVEP2 KRTAP20-4 RBMS1 GSN OGG1 ATG4C HORMAD1 FNDC3A KPRP MMP14 FIGN PTPRH FOXJ1 GDPD1
GCNA CAV1 BBS4 MAOA ZNF165 GPM6B TES STS ATP23 LPXN DHRS3 VEPH1 TMOD2 ZFP37 SNX30 RNFT2 GPX7 VTRNA1-3 XDH SH2D1B EFEMP1 MANBAL EHBP1L1 TNFRSF21 PPP1R3C
NOX4 DEFB115 GRHL1 PPA2 ZBTB10 PARVG ESM1 ZMAT5 GPNMB STC2 FGD4 SH3BGRL DPYSL4 ATP9A GPRASP2 CDC42EP2 ST6GALNAC5 NRXN3 SYTL4 EPB41 DTWD1 RCBTB2 MLYCD NRN1 RAD17
FZD5 PIGH GM2A RBM8A ZNF273 CPEB3 FRAT1 TINAGL1 SH2D3A ZNF391 JMY ETFDH CGB7 TMC5 RPL27A CYYR1 HMBS CORO2B PATJ EDIL3 ARL4A BCORL1 MTSS1 IFIT1 FGFR3
LRRN1 CA5B PLS3 FAM180A PCBD1 ZNF385D PSAT1 HPS3 SNRPA1 CUTC OLAH ARHGAP25 SCD JAM2 MTMR11 DNAAF9 ZNF845 TMEM138 ACOT1 MIR17HG ATP6V0E2 NUDT12 EAF2 ATG10 KDM3A
